Organism: Homo sapiens
Source: Enrichr library LINCS L1000 Chem Pert
Set type: genes differentially expressed after treatment with a drug or compound
Resource: https://clue.io/

Up-regulated or higher (55):
- AKAP12 (A-kinase anchoring protein 12)
- AKR1B10 (aldo-keto reductase family 1 member B10)
- ALDH1A1 (aldehyde dehydrogenase 1 family member A1)
- AQP1 (aquaporin 1 (Colton blood group))
- ARL4C (ARF like GTPase 4C)
- BTG1 (BTG anti-proliferation factor 1)
- CEACAM5 (CEA cell adhesion molecule 5)
- CLU (clusterin)
- COMP (cartilage oligomeric matrix protein)
- CTR9 (CTR9 component of Paf1/RNA polymerase II complex)
- CXADR (CXADR cell adhesion molecule)
- DHRS7 (dehydrogenase/reductase 7)
- DNAJC12 (DnaJ heat shock protein family (Hsp40) member C12)
- EFHD1 (EF-hand domain family member D1)
- EYA1 (EYA transcriptional coactivator and phosphatase 1)
- FN1 (fibronectin 1)
- GALNT6 (polypeptide N-acetylgalactosaminyltransferase 6)
- GPM6B (glycoprotein M6B)
- GTF2E1 (general transcription factor IIE subunit 1)
- IGFBP2 (insulin like growth factor binding protein 2)
- IGFBP3 (insulin like growth factor binding protein 3)
- IL13RA2 (interleukin 13 receptor subunit alpha 2)
- JARID2 (jumonji and AT-rich interaction domain containing 2)
- JPT1 (Jupiter microtubule associated homolog 1)
- KRT6B (keratin 6B)
- LPAR1 (lysophosphatidic acid receptor 1)
- LRRC1 (leucine rich repeat containing 1)
- MAPT (microtubule associated protein tau)
- MLLT11 (MLLT11 transcription factor 7 cofactor)
- MXI1 (MAX interactor 1, dimerization protein)
- NLRP2 (NLR family pyrin domain containing 2)
- PEG10 (paternally expressed 10)
- PLS1 (plastin 1)
- PRAF2 (PRA1 domain family member 2)
- PRKAR2B (protein kinase cAMP-dependent type II regulatory subunit beta)
- PROM1 (prominin 1)
- PRSS8 (serine protease 8)
- RBP1 (retinol binding protein 1)
- RGS1 (regulator of G protein signaling 1)
- RNF167 (ring finger protein 167)
- RPP38 (ribonuclease P/MRP subunit p38)
- SIRT3 (sirtuin 3)
- SLC26A2 (solute carrier family 26 member 2)
- SLC26A3 (solute carrier family 26 member 3)
- SLC5A6 (solute carrier family 5 member 6)
- SMAD1 (SMAD family member 1)
- SPP1 (secreted phosphoprotein 1)
- SYBU (syntabulin)
- SYT1 (synaptotagmin 1)
- TIMP1 (TIMP metallopeptidase inhibitor 1)
- TNC (tenascin C)
- TPD52 (tumor protein D52)
- VAT1 (vesicle amine transport 1)
- VPS28 (VPS28 subunit of ESCRT-I)
- WDTC1 (WD and tetratricopeptide repeats 1)

Down-regulated or lower (45):
LGALS3BP CXCL9 MTHFD2 SERPINA1 FOSB P3H2 CXCL12 HCAR3 HHEX TFRC DDAH1 NFKBIA SPINT2 BCL7B KLK11 TJP2 CCL2 CBR3 ICAM1 LOX HACD1 SEMA3C CCL8 CTSH HOPX
PTX3 CEP15 ADI1 NPR3 TNS3 PSCA FOLH1 ADGRF5 CHMP3 ID1 NREP GSAP PIM1 TMEM47 PTGER3 SPAG4 IL6 ANOS1 UPK3B LIMCH1

Set: LJP008 HA1E 24H-belinostat-0.12
